Organism: Homo sapiens
Source: Enrichr library L1000 Kinase and GPCR Perturbations
Set type: genes differentially expressed after knockdown, knockout, mutation or overexpression of the named gene
Resource: https://clue.io/

Up-regulated or higher (300):
LUC7L2, TMEM94, SYT5, GPR173, CFAP410, MZF1, WRNIP1, OR3A2, PGK2, ACADSB, LRP2BP, ALX3, CUL9, BTN2A3P, EML3, CPSF4, PAPOLG, TSGA10, KCNV2, NOX3, IQCE, DOC2A, ADAMTS6, AVP, MYH15,
RPS2P45, ASCL2, LPAR4, CACNA1F, TACR1, FAM106A, COL19A1, CBLB, ROM1, SLC2A11, IL36R, PPFIA3, BAIAP2, MAGEB3, SLC49A3, ZCCHC14, AKAP9, ZBP1, GCM1, FGF22, GLRA3, ADAMTSL2, FLJ11292, DMPK, ZNF749,
ENTPD2, CPLX2, GOLGA1, RFPL1, TBX4, ZNF3, DLG4, PRMT8, MADD, PSD, YWHAH-AS1, EFNA2, PRRG2, KDM6B, PHF14, HTR1A, HCN4, CALCOCO1, KLRA1P, ZNF460, LAS1L, NAG18, CHRND, RBMXL2, SCIN,
RAB9BP1, ESS2, CCDC30, ZNF74, IGF2R, H2BC21, SPATA6L, TACR2, GPR4, MARK2, NDOR1, CATSPERB, NEUROG3, RBM26, BTAF1, TRIM52, GNAT1, TIAM1, FOXL1, ASIC4, NR1I2, DNM2, LATS1, POU6F1, AGTR2,
DNM1, FGFR2, GRTP1, CACNA1C, GLP2R, USP6, ZIC4, ATOSB, VENTXP1, NPFFR1, MIER2, LTB4R2, POU4F3, THRA, GP9, PAPOLB, WNT3, OR3A1, PPP2R5A, CIRBP, POMT2, TRBC2, BMP8B, WNT6, HTR1E,
SETD1A, SPTBN2, LIM2, DCAF8, LINC00474, TP53BP1, GRIP1, GRIK3, GRM5, KCNJ4, ATP1B4, CDH20, TP53AIP1, SPATA31F2P, CELSR3, TBX1, FABP2, CEP104, RABEP2, MYF5, GAD2, TBKBP1, LRTM1, RNF6, CRYBA1,
GIPR, CDK10, VSX1, CIZ1, SIGLEC8, ATXN2L, WNT2B, HCRTR1, SIX5, DDX4, TLX3, MYO7B, MROH9, ZXDB, PBXIP1, WIPF2, ASIC3, UBR4, TLN2, GPR162, CHRNA4, SZT2, CTSD, IGSF9B, PLA2R1,
TRPC5, PRDM2, CFAP46, RSU1, GUCY1A2, AKAP1, SSUH2, TPT1, RNF40, GARNL3, BRD7P3, SNPH, POFUT2, MAU2, PCDH11X, PCDH11Y, GPR25, MYH8, EDA, IST1, NPVF, GJA5, HIF3A, MAPKBP1, RAP1GAP,
HECTD3, TMEM59L, TRMT44, DAZL, MKRN3, PRPS1L1, PPIL6, GOLGA8G, CRYBA4, MYBPH, ZBTB7A, RAD21L1, NTN3, MYOG, SBF1, ISCA1, MEAK7, KRTAP5-9, GJA9, PDE6C, BOK, MAPK8IP2, LINC00837, ZSCAN5A, ZNF668,
NTSR2, LBX1, SYNE2, ABCB9, CYP2C19, MUSK, TAOK2, MTUS2, MINK1, PITX3, DYRK1B, PPP2R5E, VPS50, HSD17B10, ALG13, FAM110D, AGAP2, RAB11FIP2, NR5A1, TBX6, JAK3, TTC22, C3orf36, ZSWIM8, NUDT7,
FNDC8, RPL13A, MEF2D, FOXN1, H2AC15, PPY2P, H4C7, MYLK, H3-4, SDHB, SLC48A1, CCDC9, PDE3A, CCDC57, MTHFSD, PLEKHG6, FBXL8, HMOX1, PCDH1, DOCK6, CRYGA, HPCAL4, CCDC82, OMP, GADD45A,
RPN1, ZFR2, IGH, ADORA1, SIRT4, CFAP44, KDM7A, TAS2R7, SLC25A42, P2RX2, WNT1, ULK1, STK25, FZD9, LMBR1L, MAGEL2, AP4E1, SPICE1, IL17B, ZNF235, C5AR2, GPR135, OR7C1, P2RX6, GDNF

Down-regulated or lower (300):
APOBEC3F, CINP, S100A6, CASP3, GNAI3, GTSE1, PHF10, OR1F2P, CEP72, GSTCD, RIMS1, SCN10A, TIMELESS, TOP3A, B3GALT1, HYDIN, ACSM1, LRRC42, ACACA, RPS6, AURKA, PCDHB11, CCNB1, DSCC1, CFAP70,
API5, SLC12A4, ZBTB14, TMF1, RPSA, FANCA, VRK1, HTR5A, RHO, HROB, DNAJC8, RPL30, RPS15A, TBL1Y, PCDHA2, BRCA1, ZNF839, TAF1, KLHL20, FGF5, PBRM1, NUP155, PAX3, RPA2, VPS45,
COPS4, MASP2, RPL27, MAPK8IP1, LCMT2, SLC24A1, ZNF613, PARPBP, USP1, FAM66D, RPS6KA6, H2AX, XRCC6, GFRA3, GEMIN7, EEF1G, LOC100131510, PPFIA2, RPS12, TNFRSF21, ELAC1, EPM2A, ADAM18, RRM1, BLVRA,
SRSF3, MTHFS, NCAPH2, EMC9, RPLP1, CBX5, URI1, TTC27, PSIP1, POP4, MADCAM1, RPL19, NOL10, RPL21, ZNF287, HAAO, STUB1, KCNQ3, ST3GAL2, MAGEC2, RRP8, HMMR, WDR76, ASMT, TMCO1,
BIRC5, IARS2, TRNAU1AP, AKAP7, CHAF1A, KIF25, RPS7, ZNF16, GMEB1, GTF2A2, KIF2C, HRAS, MSH6, KLF12, FSHR, ANKS1B, CLASP2, PREX2, IL16, SGCB, FRAS1, MMP16, IFT25, DHFR, TRMT9B,
NUP54, NGRN, KRTAP2-4, PSPN, PHC3, PBOV1, KCNJ14, RPL32, HDAC2, NUBP1, SPN, ONECUT1, RPL37, ESPN, CDCA8, RFC1, ZNF253, ARL1, DRG1, RUNX2, CTNNAL1, CYP20A1, HS3ST1, TOP2A, BAG4,
UCP3, TUBB7P, RPS18, CBL, TMEM62, SUZ12, RPS3A, PRAMEF11, PFDN1, PKNOX1, GJA8, HJURP, C1orf35, MCM3, AP4S1, HOXD13, PPARA, GLRX3, PSME1, RPS24, TRPM3, FOXD2, PACC1, WASHC5, ATG5,
ADRA1D, KIF5C, E2F1, CDK1, EXOSC9, CHAF1B, STXBP5L, IBTK, CDC25C, NRXN1, UBE3C, TAS2R4, TADA2A, PSMC3IP, GNB1L, RPLP0, CHRNB3, MTHFR, ARR3, CENPO, FBXO28, RASGRF1, FGF6, CENPA, SMIM2,
NOS1, MMP27, ANP32CP, PCMT1, FEN1, CNTNAP3B, UBE2D2, MIA2, VN1R1, LGALS14, SNX6, RPL41, RBBP9, NRF1, GAPDH, XYLB, APAF1, PKMYT1, RPL23A, SUV39H2, NECTIN1, EXOSC2, SLC5A7, WDR4, FBXO22,
CCDC86, ULK4, RPS13, ZW10, SLC6A11, CEACAM3, GLP1R, OR11A1, SCN7A, IDI2-AS1, PTTG3P, EEF1E1, DUS2, SMC4, DCAKD, STAMBP, CASR, DMC1, RAP1GDS1, FAM20B, CDC25A, MAGEB4, HOXC8, MON2, ST3GAL4,
TRAK2, ERCC6L, CTNNA3, JPT2, ENOPH1, OR1F1, ACTB, PLP2, SLC75A1, AMOT, HEMK2, TUB, HFE, MTMR8, TPX2, BUB1, NBR2, MFAP3, MYL12A, RFC5, CFL1, LOC100131298, CEP295, ARMC7, MED18,
CA5A, CDC5L, ITGB1BP1, EXOG, SUV39H1, EIF2S2, MS4A2, ULBP1, CNGB1, GNG3, L2HGDH, BCL7C, ODAD2, HDGFL3, RPL9, HLA-DOA, PSMC1, GRM1, ZCCHC4, RPS10, SMIM8, HTR1F, PLK4, TRAIP, MXD3

Gene list: NEK7 knockdown 96h HT29
